Organism: Homo sapiens
Source: Harmonizome dataset GEO Signatures of Differentially Expressed Genes for Viral Infections
Set type: virus perturbation
Association: gene-virus associations by differential expression of gene following viral infection
Measurement: gene expression by microarray

Increased expression (300):
DDX60, XAF1, BCL2L14, DDX3Y, SCML1, HERC5, MX1, EEA1, ZNF644, ERRFI1, SECTM1, STAT1, PHF11, MORC3, IFITM1, C3orf38, NMI, LMO2, PLSCR1, DUSP1, PWWP2A, USP18, IFITM4P, IFIT5, KATNBL1,
DDX60L, SLC9A8, RTP4, TNFAIP3, C1R, EYA1, HDX, TENT4B, ATF3, E2F5, PTP4A1, RYBP, SNX9, NAA16, AEN, ZNF554, IL1RAP, IFI27, TTC39B, SAMD9L, IFIT2, MCUB, MACC1, HES1, CXCL11,
MICB, SRSF7, JUNB, MX2, ANKRD12, OAS3, PNPT1, IFI16, GTF2E2, TRIM22, APOBEC3F, FOS, IRF9, NCOA7, LINC00472, SAMD9, OAS1, GTPBP1, RIGI, NR4A3, SERPINB1, ZC3H12C, MLKL, SLC25A32, EGR1,
H2BC20P, DUSP8, CXCL10, EPSTI1, IFIT3, ADAR, MAP3K1, LPIN2, LIPA, SP110, H3-5, IFIT1, SELENOI, MGARP, FAM135A, PARP12, KLHDC7B, HERC6, BHLHE40, G0S2, ZC3H12A, NOCT, CNKSR3, IFI44, TRANK1,
NIPBL, EGR3, AMBRA1, MCL1, SRFBP1, USP42, CD55, JMJD1C, WARS1, BDP1, TTC38, INTS6, MAP2K4, DCLRE1C, APOBEC3G, KLF11, CFL2, BTN3A2, BIRC3, FEM1B, LAMP3, SLC6A14, ACE2, APOBEC3A, CEBPD,
UBC, IFIH1, ZC3HAV1, IL6, RNF139, ERO1A, TRIM14, ANAPC10, SFSWAP, MAFF, ABCD1, IFITM2, OAS2, HMGCS1, SGK1, RESF1, VEGFA, GPCPD1, TP53BP2, ACSL3, IFI35, SLC19A2, RBM11, BCL10, TOB1,
SERTAD2, RAB5A, PTPN2, ZBTB2, EXOC8, HMOX1, GULP1, PSMA2, TRAF1, ZBTB35, RICTOR, IFI6, LGALSL, SNX6, PIM3, CARD16, NFKBID, STYK1, FGFBP1, CXCL1, UBE2Z, DUSP12, DUSP5, SUZ12, ISG20,
AIM2, GPAT3, LIFR, SMG1, BACH2, DTX3L, ZNF764, PSPC1, DMTF1, SLC25A25, GBP1, MXD1, GZF1, WSB2, IFI44L, ELOA, PIM1, BOD1, MCU, CXCL2, JMJD6, RIN2, ETV7, RNF111, CCL20,
SNHG12, SPRY2, PLEKHA7, MYCBP2, CPEB2, DUOX2, TLK2, AHCYL2, NFKBIZ, PSMA3, AQP3, KYNU, SETDB2, LGALS9C, FBXO39, MCTP1, CYLD, BDKRB1, ZNF292, AP1G1, MGAT5, TAP1, CD83, PER2, USP31,
CCNL1, ARID3B, PMAIP1, CLIC4, CDR2, ANKLE2, HLA-F, USP25, OSTM1, MTHFD1L, HCG4, SMS, IRS2, KIAA0408, TLR3, AK2, ANKRD37, FOSB, TRIML2, CREB5, TOR1B, ZXDA, EGR2, MT2A, METRNL,
DDX3X, ZNF200, JAK2, IER3, LAP3, CHD1, RP9P, PCGF5, BHLHE41, NEURL3, FGF2, MAFG, BMAL1, NXT1, TAF7, TBC1D12, BST2, IER2, USP30-AS1, IRAK3, TLR2, ADCY7, NFKBIA, H2BC4, MSL2,
PPP1R3B, RNF19A, NUP58, MAP3K8, CSRNP1, HLA-E, UVRAG, NFIL3, RBM3, KCMF1, ZFAND2A, IL6R, IFITM3, RGS1, OASL, ACAT2, ABCC3, H2BC8, ZNF750, ECE1, PHLPP2, EIF2AK2, TNRC6A, RALGAPA1, ZCCHC2

Decreased expression (300):
SBNO1, EFCAB6, CENPF, DYNC2H1, GOLPH3L, WDR35, HMCN1, MAEA, SMAD9, VCF2, DEUP1, STN1, FAM120B, NUP37, NUCB2, SCCPDH, EIF3F, ZNF25, SMAD2, MBOAT2, CLXN, CAPS2, AKAP11, AIG1, SMPDL3A,
RPGRIP1L, C17orf75, SIRT5, STRN, SLC25A40, EXOC4, RTN4, MNS1, MLF1, ARHGEF28, RPL23, HOATZ, CNOT10, DRC2, SLC16A2, RILPL2, NIT2, LOC439911, MEIG1, BRAT1, TBC1D8, BUB3, STOX1, UBL3, IFT70A,
AIF1L, POMT1, CEP68, NUP133, PSMC1, IQCK, EFHC1, MAPK10, CTDSPL, NTAN1, VEGFC, KLHDC9, RBM26-AS1, MPC2, TXLNB, GAPVD1, RIBC1, ADGRA3, HTATIP2, SERP1, DNAH17, IFITM10, MSH2, NEBL, C10orf67,
GSTM3, ALKBH4, EYA2, C11orf52, AP3S1, ANKRD27, BBS12, NDUFS7, FAM216B, TRIM2, SCGB2A1, AKR7A2P1, ECI2, GPR137B, TMEM232, STRBP, FGGY, MORN2, FAM117B, MXD4, DNAI7, COG1, LINC01963, SERF1A, CFAP91,
C9orf40, CCDC146, FBXO9, TNS3, IFT27, ZNF436-AS1, CUL5, AMY1C, KLRG1, CYP2U1, DICER1-AS1, SEC62, CFAP300, DET1, REEP5, TMED8, BKGD, BCO2, DNAJC16, CIBAR1, TSEN34, ROPN1L, GAS2, CYSTM1, RAB3D,
OR7E14P, MYB, UQCR10, GPX8, LOC730183, ACO1, MGST1, LOC100131929, NSD3, ACAP2, PARVA, TFDP2, SCAMP5, TMEM218, LOC652276, FMN1, SOAT1, LSM5, ARL6, RSPH4A, BSDC1, SPRYD3, CDC42BPA, GNPDA2, RABGAP1,
ARMC2, WDR19, FAM47E, IDI2, LOC728392, ALDH2, PECR, PMS2P4, SCN4B, PSMC3IP, SDHAF3, KBTBD3, FMNL2, BLOC1S5, MBTPS1, MTDH, MLYCD, LRRC37BP1, TCTN1, FANCF, TOM1L1, ZNF347, MARCHF6, CAPSL, NAA50,
ZNF830, POLR2C, WASHC5, STK33, ZNF551, WFS1, ZNF33A, CFAP161, ZDHHC16, TARDBP, PRKCI, MRPS10, IPO5, GOLGA2, C12orf75, DNAH6, PCNX4, MFF, RALGPS1, PLA2G12A, EXOSC2, KTN1, CCDC82, FBXL2, EFHC2,
PEX2, COL21A1, PPP1R9A, TTC12, MTMR2, LINGO1, NFIX, FLACC1, MORF4L1, ZHX3, IQCH-AS1, TFCP2, DDB1, CMC1, SLC38A10, HACE1, ZNF599, ZNF540, OBSL1, SCRN3, INPP5K, ABLIM1, ULK2, C8orf48, GLG1,
RAB6B, TRIM11, SAMD15, SKP1, KLHL3, OSBPL9, INTS6-AS1, PAIP2B, PIH1D2, CCDC190, DRC9, POGLUT2, TAX1BP1, PHF20, IFT57, FASTKD1, CCDC40, DDX17, COPA, FAM161A, SNRPE, WIPI2, ZNF3, UMODL1-AS1, BEX3,
RFX3, GLB1, ZMYND12, RANBP9, TMT1A, C2orf81, MRPL43, SPATA17, SERTAD4BP, LMO3, PYCR2, SLC35E3, IFT56, ANGEL2, DNAAF8, RAB2A, CD302, ALDH5A1, KLHL24, COMMD8, RNF14, ACADSB, NOC2L, IFT52, TMEM64,
CFAP298, EIF3I, AHNAK, QRSL1, TMED2, FXR1, DTYMK, CCL23, RHCE, KCNRG, RBL2, PRKAB2, DNAJC10, GLS, CFAP96, IFTAP, BBS10, PMPCB, KIAA0586, KIF27, TMEM231, CALML4, ST8SIA1, GGT6, CIAO2A

Gene set: SARS-ddORF6_72Hour_23935999_GSE47961
Study: GSE47961
Link: http://www.ncbi.nlm.nih.gov/geo/query/acc.cgi?acc=GSE47961
